Azithromycin (hydrate)_hTERT-HPNE
Homo sapiens, Harmonizome dataset Tahoe Therapeutics Tahoe 100M Perturbation Atlas

Azithromycin (hydrate) perturbation in hTERT-HPNE cell line (Tahoe Therapeutics)

Set type: drug perturbation
Association: gene-drug perturbation associations by differential expression of gene following drug perturbation
Measurement: gene expression by RNA-seq

Increased expression (100):
- AKAP12 (A-kinase anchoring protein 12)
- MYO10 (myosin X)
- MAP4K4 (mitogen-activated protein kinase kinase kinase kinase 4)
- ITGA2 (integrin subunit alpha 2)
- LIMS1 (LIM zinc finger domain containing 1)
- DCBLD2 (discoidin, CUB and LCCL domain containing 2)
- HSP90AB1 (heat shock protein 90 alpha family class B member 1)
- PALM2AKAP2 (PALM2 and AKAP2 fusion)
- ELL2 (elongation factor for RNA polymerase II 2)
- CD44 (CD44 molecule (IN blood group))
- JARID2 (jumonji and AT-rich interaction domain containing 2)
- STC1 (stanniocalcin 1)
- TIMP1 (TIMP metallopeptidase inhibitor 1)
- RPS6 (ribosomal protein S6)
- WWTR1 (WW domain containing transcription regulator 1)
- KTN1 (kinectin 1)
- PLOD2 (procollagen-lysine,2-oxoglutarate 5-dioxygenase 2)
- VEGFA (vascular endothelial growth factor A)
- PRRC2C (proline rich coiled-coil 2C)
- FNDC3A (fibronectin type III domain containing 3A)
- MSN (moesin)
- SMAD3 (SMAD family member 3)
- VMP1 (vacuole membrane protein 1)
- RUNX1 (RUNX family transcription factor 1)
- HIVEP2 (HIVEP zinc finger 2)
- GAPDH (glyceraldehyde-3-phosphate dehydrogenase)
- PDE3A (phosphodiesterase 3A)
- EGFR (epidermal growth factor receptor)
- FNDC3B (fibronectin type III domain containing 3B)
- HSP90AA1 (heat shock protein 90 alpha family class A member 1)
- FAM13A (family with sequence similarity 13 member A)
- SPRED2 (sprouty related EVH1 domain containing 2)
- ASPH (aspartate beta-hydroxylase)
- RPS8 (ribosomal protein S8)
- EXT1 (exostosin glycosyltransferase 1)
- PPFIBP1 (PPFIB scaffold protein 1)
- ITGB1 (integrin subunit beta 1)
- DSPP (dentin sialophosphoprotein)
- COL5A3 (collagen type V alpha 3 chain)
- KMT2E (lysine methyltransferase 2E (inactive))
- STAT3 (signal transducer and activator of transcription 3)
- SPAG9 (sperm associated antigen 9)
- CLMP (CXADR like cell adhesion molecule)
- NPM1 (nucleophosmin 1)
- NFAT5 (nuclear factor of activated T cells 5)
- NAP1L1 (nucleosome assembly protein 1 like 1)
- ZSWIM6 (zinc finger SWIM-type containing 6)
- SNX9 (sorting nexin 9)
- RASA2 (RAS p21 protein activator 2)
- ANXA5 (annexin A5)
- NR3C1 (nuclear receptor subfamily 3 group C member 1)
- TOP1 (DNA topoisomerase I)
- SIPA1L1 (signal induced proliferation associated 1 like 1)
- CLIP2 (CAP-Gly domain containing linker protein 2)
- ATP1B3 (ATPase Na+/K+ transporting subunit beta 3)
- RNF145 (ring finger protein 145)
- RPS12 (ribosomal protein S12)
- BPTF (bromodomain PHD finger transcription factor)
- HIF1A (hypoxia inducible factor 1 subunit alpha)
- ARHGAP31 (Rho GTPase activating protein 31)
- ATP2B1 (ATPase plasma membrane Ca2+ transporting 1)
- ARHGAP21 (Rho GTPase activating protein 21)
- SETD5 (SET domain containing 5)
- HNRNPU (heterogeneous nuclear ribonucleoprotein U)
- PITPNC1 (phosphatidylinositol transfer protein cytoplasmic 1)
- ETS1 (ETS proto-oncogene 1, transcription factor)
- PTPN12 (protein tyrosine phosphatase non-receptor type 12)
- MT2A (metallothionein 2A)
- DSCAM (DS cell adhesion molecule)
- SLC2A3 (solute carrier family 2 member 3)
- KPNA4 (karyopherin subunit alpha 4)
- NR4A3 (nuclear receptor subfamily 4 group A member 3)
- ADGRB3 (adhesion G protein-coupled receptor B3)
- CSNK1A1 (casein kinase 1 alpha 1)
- TXNIP (thioredoxin interacting protein)
- LUC7L3 (LUC7 like 3 pre-mRNA splicing factor)
- RPL23 (ribosomal protein L23)
- MMAB (metabolism of cobalamin associated B)
- ZNF638 (zinc finger protein 638)
- EIF3A (eukaryotic translation initiation factor 3 subunit A)
- HIPK2 (homeodomain interacting protein kinase 2)
- ERC2 (ELKS/RAB6-interacting/CAST family member 2)
- NAMPT (nicotinamide phosphoribosyltransferase)
- IFIT2 (interferon induced protein with tetratricopeptide repeats 2)
- ARIH1 (ariadne RBR E3 ubiquitin protein ligase 1)
- ANKRD11 (ankyrin repeat domain 11)
- SET (SET nuclear proto-oncogene)
- MARCKS (myristoylated alanine rich protein kinase C substrate)
- CHD1 (chromodomain helicase DNA binding protein 1)
- ITPRID2 (ITPR interacting domain containing 2)
- IGFBP7 (insulin like growth factor binding protein 7)
- GPHN (gephyrin)
- NFKB1 (nuclear factor kappa B subunit 1)
- BRD2 (bromodomain containing 2)
- NFE2L1 (NFE2 like bZIP transcription factor 1)
- ZEB2 (zinc finger E-box binding homeobox 2)
- HBEGF (heparin binding EGF like growth factor)
- IL6 (interleukin 6)
- FBXO11 (F-box protein 11)
- LAMC1 (laminin subunit gamma 1)

Decreased expression (100):
- COL6A3 (collagen type VI alpha 3 chain)
- HSPA5 (heat shock protein family A (Hsp70) member 5)
- PRKG1 (protein kinase cGMP-dependent 1)
- ADAMTS6 (ADAM metallopeptidase with thrombospondin type 1 motif 6)
- GREM1 (gremlin 1, DAN family BMP antagonist)
- MMP1 (matrix metallopeptidase 1)
- PAPPA (pappalysin 1)
- COL6A2 (collagen type VI alpha 2 chain)
- ADAMTS12 (ADAM metallopeptidase with thrombospondin type 1 motif 12)
- OXR1 (oxidation resistance 1)
- GBE1 (1,4-alpha-glucan branching enzyme 1)
- ROBO2 (roundabout guidance receptor 2)
- SERPINE1 (serpin family E member 1)
- TMSB10 (thymosin beta 10)
- SEMA5A (semaphorin 5A)
- CDH13 (cadherin 13)
- AFF3 (ALF transcription elongation factor 3)
- KCNMA1 (potassium calcium-activated channel subfamily M alpha 1)
- NCKAP5 (NCK associated protein 5)
- SPARC (secreted protein acidic and cysteine rich)
- FBN1 (fibrillin 1)
- COL1A1 (collagen type I alpha 1 chain)
- COL5A1 (collagen type V alpha 1 chain)
- SLC8A1 (solute carrier family 8 member A1)
- CALR (calreticulin)
- HLA-B (major histocompatibility complex, class I, B)
- DDR2 (discoidin domain receptor tyrosine kinase 2)
- FRMPD4 (FERM and PDZ domain containing 4)
- CEMIP (cell migration inducing hyaluronidase 1)
- ABI3BP (ABI family member 3 binding protein)
- DLC1 (DLC1 Rho GTPase activating protein)
- ITPR1 (inositol 1,4,5-trisphosphate receptor type 1)
- SAMD3 (sterile alpha motif domain containing 3)
- PRRX1 (paired related homeobox 1)
- NREP (neuronal regeneration related protein)
- HDLBP (high density lipoprotein binding protein)
- UACA (uveal autoantigen with coiled-coil domains and ankyrin repeats)
- COL4A2 (collagen type IV alpha 2 chain)
- AHNAK (AHNAK nucleoprotein)
- DGKI (diacylglycerol kinase iota)
- TGFBI (transforming growth factor beta induced)
- PRSS23 (serine protease 23)
- SLC16A3 (solute carrier family 16 member 3)
- TTC23L (tetratricopeptide repeat domain 23 like)
- HERC4 (HECT and RLD domain containing E3 ubiquitin protein ligase 4)
- S100A6 (S100 calcium binding protein A6)
- SYNE1 (spectrin repeat containing nuclear envelope protein 1)
- ENO2 (enolase 2)
- MAML3 (mastermind like transcriptional coactivator 3)
- GLIS3 (GLIS family zinc finger 3)
- PAG1 (phosphoprotein membrane anchor with glycosphingolipid microdomains 1)
- DIAPH2 (diaphanous related formin 2)
- TRPC4 (transient receptor potential cation channel subfamily C member 4)
- ASAP1 (ArfGAP with SH3 domain, ankyrin repeat and PH domain 1)
- HLA-C (major histocompatibility complex, class I, C)
- KIAA1549L (KIAA1549 like)
- IARS1 (isoleucyl-tRNA synthetase 1)
- P4HB (prolyl 4-hydroxylase subunit beta)
- COL3A1 (collagen type III alpha 1 chain)
- SOD2 (superoxide dismutase 2)
- TPM4 (tropomyosin 4)
- REV3L (REV3 like, DNA directed polymerase zeta catalytic subunit)
- EBF1 (EBF transcription factor 1)
- MON2 (MON2 regulator of endosome-to-Golgi trafficking)
- SEL1L (SEL1L adaptor subunit of SYVN1 ubiquitin ligase)
- F3 (coagulation factor III, tissue factor)
- FSTL1 (follistatin like 1)
- PGK1 (phosphoglycerate kinase 1)
- DPYD (dihydropyrimidine dehydrogenase)
- MMP12 (matrix metallopeptidase 12)
- RBMS3 (RNA binding motif single stranded interacting protein 3)
- FKBP10 (FKBP prolyl isomerase 10)
- DKK3 (dickkopf Wnt signaling pathway inhibitor 3)
- LMAN1 (lectin, mannose binding 1)
- COL12A1 (collagen type XII alpha 1 chain)
- RPS24 (ribosomal protein S24)
- IGF2 (insulin like growth factor 2)
- COL1A2 (collagen type I alpha 2 chain)
- RNF213 (ring finger protein 213)
- CXCL8 (C-X-C motif chemokine ligand 8)
- BNC2 (basonuclin zinc finger protein 2)
- EIF4A1 (eukaryotic translation initiation factor 4A1)
- LOC112694756 (uncharaterized LOC112694756)
- RUNX2 (RUNX family transcription factor 2)
- PRR16 (proline rich 16)
- SGIP1 (SH3GL interacting endocytic adaptor 1)
- SUPT3H (SPT3 homolog, SAGA and STAGA complex component)
- SUGCT (succinyl-CoA:glutarate-CoA transferase)
- AEBP2 (AE binding protein 2)
- APBB2 (amyloid beta precursor protein binding family B member 2)
- ASCC3 (activating signal cointegrator 1 complex subunit 3)
- PDE7B (phosphodiesterase 7B)
- ABCA1 (ATP binding cassette subfamily A member 1)
- SLC1A2 (solute carrier family 1 member 2)
- VEPH1 (ventricular zone expressed PH domain containing 1)
- SLC38A2 (solute carrier family 38 member 2)
- FTL (ferritin light chain)
- CRADD (CARD and death domain containing adaptor protein)
- SAR1A (secretion associated Ras related GTPase 1A)
- FARP1 (FERM, ARH/RhoGEF and pleckstrin domain protein 1)
